Gene set: GSE179002_2_v_6_caprin1_mouse
Species: Mus musculus (genes given as human orthologs)
Database: Harmonizome dataset RummaGEO Gene Perturbation Signatures
Description: rna seq wt 0h rep embryonic stem cells (escs) alpha amanitin time escs vs rna seq caprin1 ko clone 0h rep 1 embryonic stem cells (escs) alpha amanitin time caprin escs (RummaGEO, )
Study: GSE179002
Link: https://rummageo.com/term-search?q=GSE179002
Set type: gene perturbation
Association: gene-gene perturbation associations by differential expression of genes across RNA-seq samples from NCBI GEO
Measurement: gene expression by RNA-seq

Increased expression (1204):
ESYT2, MMP10, OGDH, ZDHHC20, DPAGT1, TMEM72, SDCBP, EMX2, GPD2, CERS2, FNDC3A, SHOX2, FGF2, ENTPD7, FKBP11, SSR3, NIBAN1, BICC1, HYCC2, EHD1, HSPD1, HORMAD1, MIA2, MOSPD1, KIDINS220,
SNX2, STT3A, ABCD3, TXNDC17, SLC9A6, KIF5B, SRPRB, LGALSL, TRAPPC2L, ANKRD27, CLIC5, SERP1, VPS8, TSPAN31, RAB3IL1, DNAJC13, GARS1, ATP6V1H, ATP6V1C1, SRSF5, SNX25, TMEM263, OSBPL3, SNX7, GNPTAB,
ZFP42, LY6K, CARS1, PRKCA, COL4A2, WASHC5, FKBP2, GALNT2, PRELP, ARHGAP31, GABARAPL1, HAL, ATP13A3, EDEM1, TMEM51, SLC4A5, LRRC59, NRG1, CACNA1D, LOX, FOSL1, STX7, LRPAP1, SPRY2, DERL1,
GLS, GJB3, GOLGA5, MGST3, DCN, FTH1, LGALS3BP, ITSN2, SPCS1, SLC30A7, SLC25A32, DNAJC1, B4GALT1, GDPD5, MFAP5, COL10A1, TM4SF1, GAA, LTBR, CD84, S100G, ACBD3, SP100, UAP1L1, KCNK6,
SERPINB2, IER3, TSLIG3A, ATE1, ANKFY1, KMT2C, SLC35E1, PLAUR, NUCB2, MGAT2, ST3GAL6, IGSF11, LGALS4, MMP13, TXNDC5, QSOX1, MESD, FRRS1, MPP1, LRRC8C, ACP3, MTDH, FKBP6, GLIPR1, TIFA,
BAG1, PIK3AP1, SGK1, SLC26A1, GOLGA3, CPEB4, SMPDL3A, CFAP141, TRIP11, KLHDC1, STX3, PARP9, SLC20A1, PRKAR2A, CMKLR1, LARP1B, CPD, TEX12, PXK, EXOC5, MAN1A2, IRF7, SLC7A5, SLC7A1, ARL1,
EPS8, PSMB8, FST, GBA1, ACADSB, ARSK, TRIM25, CPOX, AEBP1, ELL2, ZZEF1, SLC7A6, ATP6AP2, TXNDC11, MGLL, SLC39A14, RASA4, HNRNPH2, TRA2B, LTBP3, IFNGR2, CA8, GORASP2, FHIP2A, SKIC3,
GDAP2, GALNT18, RAB43, GPR39, PIAS3, FAM78A, HNF1B, TOGARAM1, COL27A1, CANX, PPFIBP1, SYCP2, TMEM106B, FTL, CR1L, CDC42EP3, YIPF4, WARS1, TAF7L, DPPA5, SIRT1, RIPK1, IL33, PLEKHH2, RAB5A,
TMEM126A, MYCN, PDGFRA, BAG5, ZBTB10, BCL2L15, XBP1, ABCB7, UGCG, ITGB5, HKDC1, SNX4, SEC24A, GTF2H1, TMOD3, DOCK8, MORF4L2, GPD1L, MAP4, SHOC2, SFXN1, LIN54, ICMT, TEX2, FOLR1,
IL13RA1, PIP5K1B, MAMDC2, ATP6AP1, CKAP4, LIPG, ARL15, FNIP1, EPHB3, COL1A2, GREM1, KCNAB1, CCDC169, IBTK, TMEM97, CALU, ACTR2, RAB11A, FAM120A, GPX2, SARDH, EMC7, CPED1, CYP4V2, TWIST2,
ARFIP1, TM9SF3, BRWD3, INTS6, PROS1, DDIT3, L2HGDH, TCF7L2, WDFY1, DNAJC25, POSTN, RIC3, NFATC2IP, CCNYL1, OSTN, CPEB3, PURA, GATA6, MTHFD2, COLGALT1, COL6A3, AMOT, DNAJC10, NABP1, TGFBR2,
GFRA1, WFS1, S100A6, RUNX1, TDRD7, SECISBP2L, IDH3A, MRAS, SYNE3, SLC3A2, OSTF1, LAPTM5, LMNA, MTMR1, MVB12B, STRN, M6PR, USP48, USP45, TFPI, SLC44A3, S100A16, UBE2Q2, FAM20A, STARD8,
VPS50, RCN1, PPM1L, LGALS9, IGFBP7, FABP3, PPP1R16B, GCSH, IARS1, HYOU1, EBF1, PDPN, SPARC, LYSET, PTPN22, UBA5, MYO1C, SDF4, CD9, MON2, RAI14, PGM3, CAP1, JDP2, MPC1,
VCAM1, TRIM2, SNX3, COL5A2, RAB2A, FBXO15, SEC62, CLIC4, MYOF, TPP1, TIMP2, TMED7, DAB2, SATB2, RPL30, SOCS3, RCOR3, API5, HSPA5, TGFBR3, SLC6A15, ARL5A, KLB, MAN2B2, GOLT1B,
UBA7, TKTL2, BMP6, RYBP, MAX, RETREG1, SELENOI, PMEPA1, EXOC6, M1AP, ALG5, DAP, ATP6V1A, CHST12, POU5F1, VNN1, BMPER, LIPA, PSAT1, EIF2AK3, TBC1D8B, IRAK3, PGM1, REEP5, PATL1,
MEP1B, RER1, ARPC2, VMA21, DUSP12, ATP6V0C, PDZK1, ARHGEF26, TMEM140, ENPP1, HTATIP2, PDE4D, XPOT, PCF11, FMOD, SDC4, CCDC47, COL5A3, CXCL16, TMEM33, DCUN1D4, CREB3L2, KCTD12, PDXDC1, GAS7,
TFPI2, TOR3A, FLRT3, THBD, IKBIP, MAN1A1, GNA12, RNF111, GPX8, IDE, NAGPA, BMP2, GNS, DDR2, PLOD3, CWC22, TMEM167B, MCFD2, PPFIBP2, OGFRL1, ZDHHC9, ATP1A1, LIN7C, DDAH1, THBS2,
PDIA6, ZNF449, ATP1B1, MAP7, HM13, PTBP3, GUSB, SNX9, CUBN, IDH1, MTNR1B, IFNGR1, EEA1, GABARAP, TARS1, GOLGA4, ELF1, PDC, HESX1, LIMA1, SLC35B4, NEDD9, PTGER4, FLT1, KCNK12,
VMP1, VAMP8, SGPP1, KMT5A, JADE1, NEK7, HSD17B12, HSPB7, GFPT1, VIT, COX7B, IL4R, PDIA5, SERPINF1, NID1, CCNB1IP1, CTSZ, ZFP91, GJB4, TIMP1, NCOA3, OSBPL8, NPAS2, DHRS9, SMCR8,
GCNT1, CALR, TINAGL1, PPP1R2, HNRNPA2B1, BST2, GSTO1, PCDH19, SNAI1, SYPL1, F2R, SLC33A1, DDX3X, HOXD13, BMAL1, SELENOW, PLEKHA1, OTUD6A, ASAH1, RSAD2, C1QTNF2, TENT5A, HS3ST1, ZC3H7A, KCNK13,
CDR2, SOX7, VANGL1, CH25H, MYO6, FOXN2, PDE8A, UGP2, FAM167A, CYP26A1, SGCD, CMPK1, P3H2, TRH, SFRP5, TMED5, HSPA9, DOCK5, MMGT1, TRAK2, DCAF1, UXS1, DPP4, FAR1, TSPAN18,
CLPTM1L, SRGN, PENK, WASHC2C, COCH, NLN, TMEM9B, NOSTRIN, GABARAPL2, S1PR1, TRPM6, TTC39B, FBXO33, FIBIN, PAPPA, CDIPT, FMN1, GDF3, GPNMB, PIP4K2A, ATP8B4, XPNPEP1, LGR6, LATS1, CEMIP,
ERGIC2, BLZF1, RASSF8, HTRA1, NOS1, FHL2, CEP83, RBM47, MME, IL10RB, IRAK4, SPTY2D1, SEC63, IFIH1, DSE, PTP4A1, ZNF800, SELENOK, ADM, MMP9, ARF4, ADI1, RPIA, TNFAIP2, SERPINH1,
TNFAIP3, CCL2, PIWIL2, DYNLT3, ASCC3, AGA, CD38, SLC26A2, DPY19L1, LNPK, ABCC1, TMEM62, ZC3HAV1, EEF1E1, HSP90B1, EPG5, GASK1B, CCDC6, TRAPPC8, FGF10, UFM1, AP3S1, LAMB1, TNFRSF1B, RNF13,
COL6A1, GDA, UBASH3B, HMOX1, PRLR, NUS1, IFRD1, ACADL, CAVIN2, ABCA1, COMMD7, NQO1, GDF6, LAMA1, ARL8B, CLTC, SLC10A7, OTUD4, ACOX1, UBE4A, HNRNPF, MOB3B, ABHD5, WDR1, FNIP2,
SMIM15, DPP7, SUMF1, FXYD5, SLC30A1, GNG10, ERLIN1, KAT2B, ZMPSTE24, LAMP2, GLDN, C1orf116, STEAP2, MPZL2, CMTM7, WSB2, AZIN1, RHOA, KLF4, GHRL, TMX1, CTSL, PWWP2B, TIMP3, SLCO2A1,
BGN, HAVCR2, ADAR, LAMTOR5, POLR3D, TMX3, TMED2, SAMD9L, TBC1D31, CA2, CUL5, RHOJ, PDXK, LACTB2, KDELR3, TOLLIP, CDS1, SLC41A2, RFTN2, RMC1, SLC38A2, CD63, RAB1A, SERPINE1, GSN,
RIGI, DBT, OSBPL2, MANF, PIK3R1, HELZ2, FABP4, ALDH1L2, APBB1IP, RLIM, SLC39A13, DUSP10, LRRC27, HDLBP, EIF2AK2, INHBB, BLNK, B2M, GSDMD, IL36R, FLVCR1, CTXND1, IRF9, MALL, LIF,
MSL3, ARPC3, STAT1, L1TD1, TMF1, DNAJC3, ZDHHC15, FERRY3, JAM2, IRF4, LRIG1, SLC38A12, VPS35, ARID5B, CDC50A, LRRC32, IL33R, MTRR, SH3D19, PTPN3, STXBP5, HABP2, MRS2, NIPAL1, PSAP,
SLC46A1, HDC, WASHC4, TMEM248, TASOR, ASPN, TWF1, SMARCA2, FMO2, FLT4, FUBP3, PNPT1, OSBPL9, RPN1, PLAC8, SHTN1, FEZ2, FAM91A1, ZBTB7A, SMAD2, FKBP14, TRAM2, TLR1, SAR1A, BIRC2,
EVA1A, COBLL1, INHBA, DLC1, PACSIN2, BLTP3B, KBTBD8, KAZN, TNK2, KDR, CLMP, CD164, PDIA3, DTX3L, EPAS1, RGS4, C11orf52, MINDY2, CEPT1, NSUN2, FBLN2, APP, CHUK, GRPR, KCNE4,
SLC9A9, DNMT3L, LYN, FECH, ASAH2, SP7, MTFR1L, STAT6, SLC25A37, TMEM68, NARS1, ANKH, GGTA1, SH3TC2, CEACAM19, UBXN8, NCKAP1L, B3GALNT1, GCK, LGALS3, GATA4, MVP, SLMAP, TENT5C, FCGRT,
TEAD4, COL6A2, FAM114A1, C1QTNF1, FHDC1, RAP1B, PAPSS2, SNX30, GTF2A1L, MREG, HERC4, PMAIP1, SELENOF, FAP, AVPR1A, TLR3, SHISA5, HERC6, TMED3, SLC6A8, NCOA4, UTP15, IGIP, PRKCQ, S100A13,
POGLUT3, ISLR2, SH3PXD2B, SGPL1, NIBAN2, RNF24, FRS2, LPIN1, RPS6KA4, LGALS8, RIN3, SGMS2, SURF4, STT3B, NHERF4, AMOTL2, CALM1, ANO6, KICS2, SGK3, TAOK3, SOHLH2, COPB2, CLASP2, EFEMP2,
SUCLG2, TRIML1, SLC38A1, ATF5, DNAJB14, AP1S1, RRAGC, GPR176, MMP19, PRKAA1, ADAMTS9, ALDH18A1, CRTAP, GSR, TRAPPC6B, CRLS1, DEGS1, SELENOS, MITF, NAPG, PITPNB, ANXA7, IL1A, USP16, DCBLD1,
GREM2, IFI27L2, MLKL, UBXN2A, CTSD, GGCX, APH1B, HEXA, PDHA1, RASGRF2, NPTN, NCOA7, PRKAA2, TMCO1, BAG2, SEC16A, NR1D2, TADA2B, ITM2B, IER3IP1, TRAM1, APOL6, PDLIM1, ATP6V1D, YME1L1,
ATXN7L1, PLEKHB2, NT5DC3, CTH, DNAJB11, SEC11C, EMP2, TMEM154, CLOCK, CSTB, PIGK, LAMTOR3, NRCAM, PTPRM, CSF2, GLRX2, SPP1, CCL20, CHMP2B, CAPN1, FAM3C, CCN2, ERO1B, TAF7, APOB,
SRPX2, FOXQ1, S100A11, PDIA4, XAF1, PRG4, IKBKE, PITPNA, ADAM19, STK31, SORD, ARG2, EIF5, EN2, METAP1, GPX3, PABPC4, XDH, GMPPB, CAPN7, SOAT1, SPTLC2, GHITM, DLAT, KLF8,
ANXA5, TMC5, CERS6, VPS26A, DRAM1, LOXL3, HEBP1, PLK3, MYO1D, CSGALNACT2, CCL5, RRBP1, GNPNAT1, MARVELD1, NAAA, LPAR1, MAFF, PTTG1IP, HEATR5A, ABCC5, SPESP1, EIF2S3, CLGN, ANKRD12, SOX17,
C6orf118, CHST15, SEC23IP, PARP12, OPLAH, DPT, ATP6V0E1, LRP2, EBP, RNASEK, MTUS2, PDCD6, TMEM63C, FUT8, FRK, CRELD2, ISG15, MLLT10, TMEM45A, LRPPRC, TXNDC12, REL, CYB5R1, TNS4, FGF7,
ARSI, SLC30A4, LARP4B, ODR4, LMAN1, LYSMD3, ABCC4, RAB7A, LARP4, ADAM10, CDH5, PCGF5, SLC39A8, PRR13, MBNL1, LMO7, APOBR, SPECC1, NUPR1, SLC17A5, NECTIN1, NFIX, ATF4, LYNX1, HERPUD1,
PFKFB2, LEFTY2, RGS16, TBX3, ESD, HGF, COPB1, ATF6, SLC29A1, TOR1AIP2, TRIML2, SALL4, CSGALNACT1, CD53, ITGA5, DENND2C, KLF9, YIPF5, GPR50, TNFRSF21, TLR4, LAMP1, UBA6, CTSK, OXR1,
SLC35A3, ME1, FBLN5, TMSB10, RPP25, LAP3, ARCN1, UBALD2, FGF3, USP18, LIFR, SRP19, MEOX1, PCYT1A, MFSD1, CRIM1, SACM1L, ANO10, UGGT2, GALNT1, SLC2A10, LAMC1, ANKRD33B, BCR, USO1,
ADH7, ELOA, SEC24D, B4GALT6, MAP3K5, PTGS2, KDELR2, GJB5, ELOVL6, ZFAND2A, CHN2, CARNMT1, KLHL15, TMED10, FRMPD1, OGN, ARHGAP6, ERP44, DCDC2C, ATF1, TMEM144, KHSRP, EN1, SEC23A, CAV1,
TNFSF13B, RNASE4, C3orf52, SLC13A5, ITGBL1, PDCD6IP, CXCL9, GABPA, MGAT4A, TTC14, BMI1, THBS1, MYO7A, YIPF6, ELF3, AFF1, SCUBE2, ZFP36L2, GPR149, CCK, JAK1, PRKX, HTR2A, RPN2, CTSB,
DKK1, FGF1, RRAS2, PLET1, IL13RA2, TRPC6, IGF2BP1, CCBE1, ACVRL1, PPT1, CCDC126, ARHGEF28, RASSF3, SUCLA2, RNF17, TAF4B, PLA1A, CTSC, GCLM, AQP8, KLF5, OSBP, LRRK1, UGDH, OXCT1,
ANKRD22, GPAT3, MEDAG, SSR1, SELENOT, RNFT1, MICAL2, NGF, OSTM1, ITPR2, S100A10, STAT2, SLC30A5, PARP14, TNPO1, ECHDC2, NFE2L2, DAZL, UAP1, ARHGEF5, KLF6, THY1, SMIM14, CERT1, NRN1,
IL6, SYNE1, RTP4, RNF6, INPP4B, ELOVL7, ADGRG6, PEPD, CHIC1, C18orf32, CA12, EPB41L3, CHAC1, ATP6V1G1, GLUD1, CCN5, PRRX1, RAB33B, CTSA, YES1, SEL1L, CYP20A1, YTHDF1, CNDP2, CCNA2,
CRYAB, S100A4, CMPK2, SLCO4C1

Decreased expression (1116):
ABAT, ABCA7, ABCC6, ABCC8, ABHD4, ACAD11, ACTC1, ACTN3, ACVR2B, ADAM22, ADAMTS10, ADAMTS15, ADAMTS17, ADAMTS18, ADAMTS19, ADAMTS20, ADAMTS7, ADAMTSL4, ADCY1, ADCY2, ADCY8, ADD2, ADGRB2, ADGRL1, ADGRL2,
ADGRL3, ADH4, ADRB3, AFF2, AFF3, AGAP1, AGAP2, AGBL5, AGER, AGGF1, AGRN, AHDC1, AHNAK2, AIF1L, AIM2, AJUBA, ALDH4A1, ALOX5, ALX1, ALX3, AMER2, ANAPC2, ANGPT1, ANKRD10, ANKRD6,
ARAP3, ARFGEF3, ARHGAP20, ARHGAP22, ARHGAP28, ARHGEF10L, ARHGEF16, ARHGEF4, ARHGEF7, ARID3A, ARID3B, ARL4C, ARMCX2, ARMCX4, ARNT2, ARTN, ARVCF, ASAP3, ASCL1, ASCL2, ASIC4, ASPHD2, ASTN1, ATG9B, ATP13A2,
ATP1A3, ATP1B2, ATP6V0E2, ATXN7L2, AUTS2, AXIN2, AZIN2, B4GALNT4, BAHCC1, BAIAP2, BAIAP3, BAMBI, BATF3, BBC3, BCAM, BCAR1, BCL11A, BCL7A, BCL9, BCOR, BCORL1, BICDL1, BIK, BMF, BMP4,
BMP5, BMP7, BRD3, BTBD19, BTBD2, BTG2, BTLA, C11orf71, C14orf132, C1orf198, C1orf226, C1QL2, C20orf204, C2CD3, CA14, CA3, CABP1, CACNA1A, CACNA1B, CACNA1H, CACNG4, CADM1, CADM3, CADM4, CADPS,
CALCR, CALY, CAMK1G, CAMK2B, CAMKK2, CAND2, CARD10, CARNS1, CASKIN1, CASP3, CBARP, CBLN2, CBX2, CBX7, CCDC106, CCDC136, CCDC158, CCDC184, CCDC40, CCDC42, CCDC68, CCDC8, CCDC88C, CCDC92B, CCNJL,
CD24, CD276, CD36, CD74, CD83, CDC42EP1, CDCA7, CDCA7L, CDH24, CDH3, CDH8, CDK5RAP2, CDKN1C, CDON, CDX1, CELF5, CELSR1, CELSR2, CENPT, CEP131, CEP68, CEP78, CERCAM, CERS4, CHD7,
CHDH, CHRD, CHRM4, CHRNA4, CHRNB1, CHST10, CHST8, CIC, CILP2, CIRBP, CITED4, CLDN3, CLDN4, CLIP3, CLPB, CLSTN2, CLSTN3, CNIH2, CNKSR2, CNTFR, CNTN6, CNTNAP4, COL11A1, COL14A1, COL18A1,
COL22A1, COL25A1, COL26A1, COL2A1, COL4A5, COL9A2, CORO2A, CPNE1, CPSF4L, CPT1C, CPZ, CRACR2B, CRELD1, CRMP1, CROCC, CSDC2, CSRNP2, CSTPP1, CTC1, CTNNAL1, CTNND2, CTTNBP2, CUEDC1, CUX2, CXCL13,
CXCR4, CXorf58, CXXC5, CYFIP2, CYP26B1, CYSLTR1, DAAM2, DAB2IP, DACH1, DACH2, DACT1, DACT3, DAG1, DBN1, DCAF7, DCAF8, DCAKD, DCHS1, DCHS2, DCLK2, DCX, DCXR, DDAH2, DDC, DDIT4,
DDR1, DENND11, DENND2A, DIPK1B, DIRAS2, DLK1, DLL3, DLX3, DLX4, DLX5, DMRT1, DMRT3, DMRTA2, DNA2, DNAH8, DNAJB5, DNAJC9, DND1, DNM1, DNMT1, DNMT3A, DPF3, DPYD, DPYSL2, DPYSL5,
DRAXIN, DSCAML1, DTNA, DTX3, DYNC2I2, DYRK1B, DYRK3, DZIP1L, EBF2, ECM1, EDIL3, EDNRA, EFNA3, EFNA5, EFNB2, EFNB3, EFS, ELL3, EML2, ENDOV, ENHO, ENO3, EPB41L5, EPHA3, EPHA7,
EPHB4, EPN3, EPOR, EPPK1, ERBB4, ERCC5, ERFE, ESPN, ESX1, ETNK2, EVA1C, EVPL, EXOC3L4, F11R, FADS2, FAM13A, FAM162A, FAM168A, FAM171A2, FAM181B, FAM216A, FAM222A, FARP1, FAT3, FAT4,
FBF1, FBN2, FBXL20, FBXO36, FBXO41, FBXW9, FCHO1, FCMR, FCSK, FERMT1, FGD1, FGD5, FGFBP1, FGFR2, FIGNL2, FLOT2, FLT3, FLYWCH1, FLYWCH2, FMN2, FNDC4, FNDC5, FOXC2, FOXO3, FOXP4,
FRAS1, FREM1, FREM2, FSD1, FXYD6, FZD1, FZD10, FZD2, GABRA3, GABRA5, GABRB2, GABRB3, GABRP, GABRR2, GAL3ST3, GAL3ST4, GAP43, GAS1, GATA2, GATA3, GATA5, GCM2, GDF1, GDF7, GDI1,
GJD3, GLI1, GLI2, GLI3, GLIS2, GLOD5, GLRB, GNA14, GNG3, GOLM1, GOT1L1, GPC1, GPC2, GPC3, GPR153, GPR162, GPRASP1, GPRIN1, GPSM1, GPX6, GRAMD4, GREB1, GRHL2, GRHPR, GRIA2,
GRIA4, GRIK1, GRIK5, GRIP1, GSE1, GSTT1, GTF2I, GTSE1, H1-10, HAGHL, HAND1, HAND2, HAP1, HAPLN1, HDAC11, HDAC6, HHIP, HIF1AN, HIF3A, HIP1, HMBOX1, HMCN1, HMG20B, HMGCLL1, HMGXB4,
HOGA1, HOMEZ, HOXA2, HOXA4, HOXB1, HOXB2, HOXB3, HOXB4, HOXB5, HOXC4, HOXC5, HOXD1, HOXD3, HS3ST4, HS6ST3, HSD11B2, HYAL1, HYAL2, ID3, IER5L, IFT122, IFT172, IGDCC3, IGDCC4, IGF2,
IGFBP2, IGFBP4, IGFBP5, IGLON5, IGSF9, IGSF9B, IKZF4, INAVA, ING4, INKA2, INSYN2A, INSYN2B, IP6K2, IRF1, IRS1, IRS2, IRX3, IRX4, ISL1, ITGA2B, ITGA3, ITGA9, ITGB8, ITK, ITM2A,
ITPR1, ITPRIPL1, JADE2, JAG2, JPH3, JPT1, JUN, KANK1, KANK3, KANSL3, KCNA5, KCNA6, KCNB1, KCNC1, KCNC3, KCNG3, KCNH2, KCNJ8, KCNQ3, KCTD1, KCTD15, KDM1A, KDM2A, KDM5B, KDM6B,
KHK, KIAA1671, KIAA1755, KIAA1958, KIF21B, KIF5C, KIF7, KIRREL3, KLC3, KLF12, KLHDC8B, KLHL26, KLHL29, KLHL30, KLHL34, KLK7, KMT2E, KPNA2, KRT15, KRT18, KRT19, KRT36, KRT7, L1CAM, LAMA5,
LAMC3, LAPTM4B, LBR, LCK, LDHB, LGI2, LIMD2, LIMK2, LIN28B, LIX1, LLGL1, LLGL2, LMAN2L, LMNB2, LMNTD2, LMTK1, LMTK3, LOC728392, LRFN1, LRP4, LRRC3, LRRC42, LRRC4B, LRRC75A, LSAMP,
LTB, LY6H, LZTS2, MAB21L3, MACROH2A2, MADCAM1, MAEA, MAF, MAML1, MAP3K15, MAP3K9, MAP4K1, MAP4K2, MAPK12, MAPK13, MAPK4, MAPK8IP1, MAPK8IP2, MAPK8IP3, MAPKAPK2, MARCHF9, MARCKSL1, MARVELD3, MATK, MATN4,
MBNL3, MCAM, MCRIP1, MDK, MECOM, MEF2B, MEGF6, MEGF8, MEIOC, MEIS2, MESP2, MEST, METRN, METTL27, MEX3A, MEX3B, MFAP2, MFAP4, MGAT4B, MGAT5B, MIDN, MIF, MMP11, MNX1, MPND,
MPP2, MSI1, MSI2, MSX1, MSX2, MTA1, MTHFD2L, MTSS2, MUC16, MYCBP2, MYH10, MYH7, MYL6B, MYRF, NAA80, NAALADL2, NACAD, NALCN, NALF1, NCAN, NCAPD2, NCK2, NCKAP5L, NDN, NDST1,
NECAB1, NETO1, NEURL1B, NFATC4, NICOL1, NINL, NIPSNAP1, NISCH, NKD1, NKX1-2, NKX2-1, NKX2-5, NKX2-8, NME4, NMRAL1, NNAT, NOL4L, NOS1AP, NOTCH1, NOTCH2, NOTCH3, NOVA1, NOVA2, NPHP1, NPNT,
NR2F1, NR2F2, NR2F6, NR4A2, NRARP, NREP, NRXN2, NRXN3, NT5DC2, NTN1, NTNG1, NTRK3, NUDT18, NUP210, ODAD2, OLFML1, OLFML2A, PACRG, PACSIN1, PADI2, PALM, PAPLN, PARD3B, PARD6G, PARM1,
PATZ1, PAX3, PAX7, PBX1, PBX2, PCBP4, PCDH1, PCDH17, PCDHA10, PCDHA3, PCDHA9, PCDHGC4, PCLAF, PCSK1N, PDGFB, PDGFC, PDXP, PDZD4, PEG10, PELI2, PEX19, PFKFB3, PGAP4, PGBD5, PHACTR2,
PHC2, PHETA1, PHF19, PHLDA2, PHLDA3, PIDD1, PIGQ, PIK3IP1, PIK3R3, PIK3R5, PIP5KL1, PKDCC, PKM, PKNOX2, PKP2, PLAGL1, PLAGL2, PLCD4, PLCG1, PLCXD1, PLEKHA2, PLEKHA4, PLEKHA7, PLEKHG2, PLEKHG6,
PLEKHN1, PLK5, PLPPR3, PLPPR5, PLTP, PLXNA3, PLXNB1, PM20D1, PMM1, PNCK, PNMA2, PNMA8C, PNRC1, PODXL, PODXL2, POPDC1, POU4F3, PPL, PPME1, PPP1R13L, PPP1R26, PPP1R3C, PPP1R9A, PPP2R2B, PRAG1,
PRDM12, PRDM6, PRICKLE1, PRKD2, PRMT2IP, PROM1, PRPF40B, PRPH, PRR12, PRR36, PRR5L, PRR7, PRRC2B, PRTG, PSRC1, PTCH1, PTK7, PTN, PTP4A3, PTPRD, PTPRF, PTPRS, PTPRT, PTPRU, PYGO1,
QPRT, RAB38, RARA, RASGEF1B, RASGRP1, RASL10A, RASL10B, RASL11B, RASSF10, RASSF2, RBBP8NL, RBM14-RBM4, RBM38, RBP1, RBP2, RCC2, RCOR2, RD3L, RDH10, REC8, REEP1, REEP2, REXO2, RFC3, RFX5,
RGMA, RGS11, RGS12, RGS5, RGS7, RHOB, RIMBP2, RIPK4, RNASE12, RND2, RNF122, RNF144A, RNF145, RNF169, RNF180, RNF187, RNF208, RNF43, ROBO2, ROR1, ROR2, RPRM, RPS6KB2, RPS6KL1, RRAGD,
RTL1, RTN2, RTN4RL2, RUVBL2, RXFP3, SAC3D1, SACK1F, SALL2, SAMD10, SAMD12, SAMD14, SAP30, SATB1, SBK1, SBSN, SCAMP5, SCN2B, SCN3B, SCN4B, SCN5A, SCRN2, SCT, SCUBE1, SCUBE3, SDC1,
SEC14L1, SEC14L5, SELENOV, SEMA3B, SEMA3D, SEMA4F, SEMA6A, SEMA6C, SEPTIN3, SEPTIN4, SEPTIN9, SERTM1, SFRP1, SFRP2, SGCA, SGCE, SGSM2, SH2B1, SH2B2, SH2D3C, SH3BGR, SH3BP1, SH3BP4, SHANK1, SHC3,
SHD, SHH, SHISA2, SIK1, SIVA1, SLC12A5, SLC12A7, SLC16A12, SLC1A3, SLC22A17, SLC22A23, SLC25A23, SLC2A12, SLC2A4, SLC30A2, SLC38A3, SLC38A4, SLC40A1, SLC4A3, SLC4A8, SLC5A5, SLC5A9, SLC6A14, SLITRK2, SLITRK4,
SLITRK5, SMAD6, SMIM10L2A, SMIM36, SMO, SMOX, SNCAIP, SNN, SNRPN, SORL1, SORT1, SOWAHB, SOX11, SOX12, SOX13, SOX15, SOX18, SOX6, SOX9, SP5, SPEG, SPSB4, SPTAN1, SPTB, SPTBN5,
SRCIN1, SRL, SRRM3, SSBP3, SSC5D, ST3GAL1, ST3GAL5, ST6GAL1, ST6GAL2, STAG3, STARD13, STK26, STK40, STMN4, STRA8, STRADA, STX1B, STXBP4, SUSD4, SUSD5, SVOP, SYNGAP1, SYNGR3, SYNM, SYT1,
SYT11, SYT3, SYT5, SYTL2, TAGLN3, TBC1D16, TBC1D8, TBX2, TCEA3, TCF3, TCF7, TCTN1, TDRD12, TDRKH, TEAD2, TEAD3, TEC, TEF, TENM2, TENM3, TET3, TEX14, TFAP2B, TFAP2C, TFRC,
TGFA, TGFB2, TGFBI, TGM5, THBS3, THRA, THSD4, TJP3, TLE4, TMEM108, TMEM131L, TMEM132C, TMEM132E, TMEM151B, TMEM178A, TMEM200B, TMEM237, TMEM255A, TMEM38A, TMEM63B, TMEM64, TMEM88, TMEM9, TMOD1, TMPRSS2,
TMPRSS4, TMTC4, TNFAIP8, TNFRSF19, TNNT3, TNRC6B, TOX3, TP53, TP53BP1, TP53I11, TP63, TP73, TPI1, TPMT, TRABD2B, TRAF4, TRHR, TRIM32, TRIM37, TRIM46, TRIOBP, TRMT9B, TRO, TSHZ1, TSHZ2,
TSPAN7, TSPOAP1, TSPYL5, TTBK2, TTC23, TTLL6, TTYH3, TUB, TUBB4A, UBAC2, UBTD2, UBXN11, ULK1, UNC119B, UNC13B, UNC13D, UNC5A, UNC5C, UPK1A, USH2A, USP11, USP2, USP29, USP53, VANGL2,
VASH1, VGLL4, VMAC, VPS37D, WASF1, WBP1, WDR17, WDR6, WDR86, WFIKKN1, WHRN, WIZ, WLS, WNT10B, WNT3, WNT6, WNT8A, WSCD1, WSCD2, XKR4, XKR5, XRCC1, XYLT2, YEATS2, YPEL1,
YPEL4, ZBTB12, ZBTB5, ZC3H7B, ZCCHC18, ZCCHC3, ZFAND4, ZFP36L1, ZFTA, ZIC1, ZKSCAN2, ZMAT1, ZMIZ2, ZMYM3, ZNF219, ZNF250, ZNF362, ZNF385A, ZNF423, ZNF428, ZNF444, ZNF503, ZNF512, ZNF516, ZNF521,
ZNF536, ZNF608, ZNF618, ZNF629, ZNF687, ZNF688, ZNF703, ZNF750, ZNF76, ZNF768, ZNF804A, ZNF821, ZNF853, ZNRF1, ZSCAN2, ZSWIM4
